Organism: Homo sapiens
Source: Enrichr library LINCS L1000 Chem Pert
Set type: genes differentially expressed after treatment with a drug or compound
Resource: https://clue.io/

Up-regulated or higher (152):
ABCC3, AHNAK2, AMDHD2, ANXA2, APOD, ARMCX1, ATF4, ATP6AP1, BASP1, BTG1, C6orf62, CCDC28A, CCL5, CCNG2, CCPG1, CD44, CD52, CD55, CDKN2A, CEACAM6, CHI3L1, CITED2, CLU, CRISP3, CYP4B1,
CYP51A1, DDIT3, DHCR24, DNAJB2, DNAJB9, DUSP4, DUSP5, DUSP6, EDEM1, EGR2, EIF4B, ELOVL4, ERG28, ETV1, FABP3, FDFT1, FDPS, FGG, FLRT3, FN1, GABARAPL1, GRN, H2AC6, HBP1, HMGCR,
HMGCS1, HMOX1, HOPX, HSD17B7, HSPA1A, HSPA6, IDI1, IDS, IFRD1, IGBP1, INSIG1, INSM1, IRS1, IRS2, ISG20, ITGA10, ITGBL1, KCNN4, KLF6, KLHL21, KLHL24, KRT81, KYNU, LAMP2, LDLR,
LETMD1, LPAR6, LPIN1, LSS, LTBP2, MAFB, MAFF, MAP1LC3B, MDFIC, MINDY1, MSMO1, N4BP2L2, NCK1, NEU1, NFE2L1, NFIB, NKX2-1, NOP53, NPC1, NPC2, NSDHL, NUPR1, ORAI3, PDGFD, PIK3IP1,
PLAU, PLPP3, PNRC1, POLR1D, PSAP, QPCT, RAB31, RABAC1, RCBTB2, RRAGD, RUNX1T1, S100P, SAT1, SC5D, SCD, SCGB1D2, SCGB2A2, SCNN1A, SCPEP1, SERPINI1, SFRP4, SFTPB, SGCE, SKAP2, SLC16A6,
SLC35G2, SLC7A11, SNHG32, SNX11, SPAG9, SQLE, ST3GAL5, STX1A, SULT1C2, TCTA, TENT5A, TFPI, TM4SF1, TMEM140, TPP1, TRIB3, TSC22D3, TXNIP, UFM1, VEGFC, WASL, WDR13, WDR45, XIST, ZC2HC1A,
ZNF91, ZSCAN31

Down-regulated or lower (123):
ADM, AEBP1, ASF1B, ATAD2, AURKA, BUB1, CA2, CCL2, CCNA2, CDC25A, CDC6, CDK1, CDK2, CDKN3, CENPA, CENPE, CENPF, CENPU, CEP55, COL4A1, CREB1, CSE1L, CSRP2, DDX3Y, DHFR,
DLGAP5, DONSON, DSCC1, DTL, ENAH, EREG, EXO1, EZH2, FABP1, FANCI, FEN1, FGFR3, FH, GINS1, GINS2, GTSE1, H4C3, HELLS, HILPDA, HNRNPAB, IARS2, ID1, IGFBP3, INPP4B, ITM2C,
KDM5D, KIF15, KIF18B, KIF20A, KIF4A, KPNA2, LIG1, LMNB1, LTF, MAD2L1, MATN2, MCM10, MCM2, MCM3, MCM4, MCM6, MELK, MKI67, MT1M, MYB, MYBL2, NCAPG, NCAPG2, NCAPH, NEK2,
NELL2, NLRP2, NOLC1, NOP56, PCCB, PCK1, PCLAF, PCNA, PLA2G2A, PLAC8, PLK1, PLOD2, POLE2, PPP1R1A, PRC1, PRKAR2B, PRKCB, RACGAP1, RAD51, RAD51C, RAD54L, RFC2, RFC4, RFC5, RPS4Y1,
RRM2, SHCBP1, SLC16A1, SLC26A2, SMC2, TACC3, TAGLN, TFDP1, TFRC, TIAM1, TIMELESS, TK1, TNC, TOP2A, TPX2, TRIM14, TRIP13, TSPAN13, TUBG1, TYMS, UNG, VRK1, ZWINT

Gene list: LJP006 HCC515 24H-JW-7-24-1-10
